Epidermal Basal Hrasg12V Eif2B5 GSE126660 2
Mus musculus, Enrichr library RNAseq Automatic GEO Signatures Mouse

Study: GSE126660
Set type: genes differentially expressed between conditions of a GEO RNA-seq study

Up-regulated or higher (250):
6820431F20Rik Abi3bp Acp3 Acss2 Acvr2a AI413582 Aldh1a3 Ap1s2 Aqp9 Arhgdib Arrdc3 Atp1b3 Atp5f1c Atp5mj Atxn1 BC100530 BC117090 Bcap29 Bcap31 Bcl3 Brcc3 Ca12 Capg Capn2 Capns1
Cask Ccl20 Ccn2 Cdhr1 Cimip2a Clcf1 Cobll1 Cops6 Cox7a2 Cox7b Coxfa4 Ctdspl2 Cul2 Cyp51 Dazap2 Degs1 Dennd10 Deptor Dhx36 Dio2 Dkc1 Dpp4 Dr1 Dram2 Dsc2
Dusp6 Ebp Egr1 Ehd3 Eif1a Eif4e3 Elavl1 Eloc Emb Endod1 Epgn Etv4 Etv5 Fam167a Fam177a Fbp1 Fgd5 Fgf2 Fubp1 Fxyd3 G2e3 Gcnt1 Ghr Gjb2 Gm10481
Gm10709 Gm11960 Gm13340 Gm13841 Gm15459 Gm15896 Gm17131 GM21967 Gm29257 Gm38392 Gm42927 Gm45038 Gm4540 Gm5967 Gm6206 Gm6483 Gm6916 Gm7336 Gm8210 Gm94 GM9864 Gpr15lg Gpr160 Gsta4 Gtf2a2
H2bc3 H2bc7 H3c7 H3f3a Heg1 Higd2a Hikeshi Hmcn1 Htr1b Idi1 Ifi202b Ifitm2 Ifitm3 Igf2bp2 Itih5 Kcne5 Klf10 Kpna1 Krt16 Krt6a Krt6b Krtdap Lipk Lypla1 Lysmd3
Lztfl1 Mal2 Maoa Mcts1 Med21 Mettl23 Mfap3l Mfsd2a Mgst3 Mif Moxd1 Mrpl42 Msmo1 mt-Co1 mt-Co3 mt-Nd1 mt-Nd2 mt-Nd3 mt-Nd4 Mtpn Nabp1 Ndfip1 Ndufa3 Ndufb4 Nfe2l2
Nit2 Nnt Arc Nop10 Nopchap1 Nptn Nqo1 Nsdhl Nudt4 Nufip2 Nutf2 Pcmt1 Pcnp Pex13 Pla2g4e Plag1 Plet1 Ppp1cb Ppp2r2a Prdx3 Prpf39 Prr9 Psma1 Psmb2 Ptbp3
Ptgds Ptges Ramac Rap2c Rasa1 Rnf13 Rnf138 RP24-191C23.4 Rpl17 Rpl31-ps16 Rpl39-ps1 Rps27 Rsbn1 S100a10 Sat1 Serinc3 Serpina9 Serpinb10 Slc25a13 Slc26a7 Slc31a1 Slc39a8 Slc5a8 Slc7a11 Slc7a5
Slco2a1 Smpdl3a Snrpb2 Spcs1 Spg21 Sprr1b Spry1 Spry4 Ssr4 Stfa1 Stfa2 Stfa3 Stk26 Stxbp6 Sulf1 Sv2b Sypl1 Teddm3 Tfcp2l1 Tgfa Thbd Thbs2 Thy1 Tmem267 Tmem45a
Trex2 Trib2 Tsc22d1 Tslp Ttpa Tuba1c Tyr Uba6 Ube2e1 Ube3a Ubl5 Unc13c Uqcrb Utp14b Vma21 Wdr1 Wif1 Wnt5a Zdhhc15 Zdhhc20 Zfand5 Zfand6 Zfp207 Zfp729b Zfp966

Down-regulated or lower (250):
Il34, Sh3pxd2a, Ppp1r14a, Rabep2, Bin1, Sp5, Arsi, Prr5, Tns1, Igfbp5, Neurl4, Gm9794, Cdk5rap3, Tspear, Usp20, Stk11, Kif7, Wnk4, Ninl, Romo1, Git1, Gm5641, Scara3, Rnf8, Irx1,
Gm4617, Anapc2, Kat14, Atp6v1b1, Zc3h11a, Lrch4, Armc5, Golga7b, Kremen2, Nckap5, Gan, Acvr1b, Wnt7b, Kif26a, Slc22a4, Pdzd4, Gm11965, Ephb6, Ftl2-ps, Nkd1, Atg2a, Notum, Amotl2, Pcnt, Chd5,
Stk11ip, Atp13a2, Hps1, Dock8, Utrn, Hdac11, Card14, Dapk1, L3mbtl3, Snta1, Pink1, Rhobtb1, Fbxo2, Tmem203, Klhl36, Mlycd, Nrbp2, Nfic, Cited4, Fut1, Scube1, Caskin2, Med16, Ankrd55, Relb,
Col16a1, Kif13a, Gm9687, AI464131, Ahnak2, Nacc2, 9130401M01Rik, Rasl11b, Dhx16, Adgrb2, Fbxl12, Sptbn5, Prag1, 2310033P09Rik, Shh, Fgfbp3, Dgkq, Ddx54, Aspg, Tmem38b, Chst3, Arhgap24, Rassf10, Cntrl, Rragd,
Gpt, Anks1, Parp10, Bcar3, C1qtnf1, Phpt1, Acaa1a, Ppp1r16a, Kbtbd11, Arhgef19, Wnt4, Zbtb7c, Gm16867, Acap3, Tbcd, Sptbn2, Swap70, Notch3, Rabl6, Bcl7b, Aldh3b2, Madd, Vps51, Dus3l, Rgma,
Pla2g5, Gm26566, Adh1, Pald1, Tmt1a, Cep131, Hmg20b, Tpgs1, Zc3h7b, Arhgap44, Pdlim4, Gsn, Kank1, Dpp3, Ccdc102a, Gas6, Pgp, Dmpk, Zscan20, Cyp2f2, Sec14l1, Gtf2ird1, Rara, Cdipt, Mycl,
Phf19, Lrp1, Sema4c, Wnt16, Tgfb3, Armh4, Acvr2b, Ercc2, Gm29718, Pdgfb, Acvrl1, Fam110b, Gm15583, Crybg2, Ctnnbip1, Megf8, Ift172, Cxxc1, Zbtb17, Clec2l, Cfap57, Arvcf, Got2-ps1, Ppm1m, Grm4,
Clip2, Gm13772, Wdr81, Gm9892, Phyhip, Fam163b, Rab11fip3, Cdc42bpb, Galnt12, Nfkbib, Itpkc, Sphk2, Lmx1b, Stard13, Prkcd, Ripor1, Alox12e, Rab4a, Cacnb3, Cdkn1c, H4c8, Coq8b, GM42742, Extl1, Zfp516,
Pcdh19, Gadd45g, Pde4dip, Skic2, Acot1, Srcin1, Hspa1a, Ccnd1, Orc5, Ica1l, Scube3, Rab11fip4, Prob1, Cep250, Engase, Osbpl5, Adamts14, Sh3bp4, Mob2, Fam20c, Dok4, Sdk2, Krt15, Gm21988, Calcoco1,
Cox6a1, Cacna2d2, Usp21, Cntrob, Arl4c, Adamts19, Ddah2, Nuak1, Syne3, Mab21l4, Dip2a, Prodh, Dedd2, Wnk2, Prex1, Atp9a, Pdzrn3, Bltp3a, Spns1, Sgsm2, Mlh1, Pou6f1, Gm38317, Micu1, Dtx2
